Organism: Mus musculus
Source: Enrichr library RNAseq Automatic GEO Signatures Mouse
Set type: genes differentially expressed between conditions of a GEO RNA-seq study

Up-regulated or higher (250):
1700012B09Rik, 2610021A01Rik, 4930402K13Rik, 4930404H24Rik, 4930447F04Rik, Abca8a, Abce1, AC234645.1, AC244694.1, Adam25, Adpgk, Asf1a, Bmx, Bpifb9a, Btbd35f2, Cpb1, Ccdc71l, Cct3-ps1, Cdc50a, Cfap300, CH36-169F23.5, Chil3, Chst9, Cngb3, Cwc22rt1,
Cwc22rt2, Cwc22rt4, Cwc22rt5, Cwc22rt6, Cwc22rt7, Cxcl17, Dcstamp, Defb33, Dpy19l1, Emc4, Eqtn, F13b, F830045P16Rik, Fam110d, Fbxo17, Fcgr4, Gk2, Gm10033, Gm10375, Gm11804, Gm12178, Gm12620, Gm12667, Gm12815, Gm13547,
Gm14202, Gm14288, Gm14292, Gm14365, Gm14587, Gm14650, Gm14896, Gm15109, Gm15371, Gm15394, Gm15644, Gm15645, GM15662, Gm17101, Gm17409, Gm17521, Gm17908, Gm18445, Gm18838, Gm19123, Gm19175, Gm19840, Gm19963, GM20489, Gm20656,
Gm20736, Gm20737, Gm20809, Gm20837, Gm20852, Gm21034, Gm21149, Gm21292, Gm21773, Gm21788, Gm21874, Gm21913, Gm2214, Gm2423, Gm27014, Gm27039, Gm27044, Gm28136, Gm2832, Gm28330, Gm28749, Gm28802, Gm28819, Gm28951, Gm29179,
Gm29228, Gm29281, Gm29556, Gm29609, Gm3269, Gm37901, Gm38697, Gm38706, Gm42569, Gm42661, Gm43406, GM43738, Gm43812, Gm44225, Gm44503, Gm45119, Gm4883, Gm5070, Gm5305, Gm5324, Gm5368, Gm5390, Gm5460, Gm5974, Gm6004,
Gm6317, Gm6370, Gm6760, Gm7171, Gm7281, Gm7352, Gm8116, Gm8323, Gm8805, Gm9127, Gm9541, Gm9758, Hacd4, Hba-a1, Hbb-bs, Hmga1b, Ighv1-15, Igkv19-93, Kap, Klhl35, Klhl4, Kplce, Krtap19-3, Krtap31-2, Lhfpl7,
Lilra6, Lrrc55, Lrrd1, Ly6c2, Magea13, Mapk8, Mgmt, Mrm1, Mup-ps15, Mup-ps8, Mvb12a, NAT6, Ndufs6, Nlk, Npr3, Nr0b1, Nup43, Nxpe2, Obox4-ps9, Olfr197, Or10al3, Or10d4, Or10j27, Or10p22, Or14o1-ps1,
Or2l5, Or2q1, Or4f7d-ps1, Or4k47, Or4l1, Or51u1-ps1, Or52r1c, Or5aq1, Or5b94, Or5p64, Or5p67, Or5t9, Or6c200-ps1, Or8b1c, Or8c16, Pars2, Pbk, Pcdhb19, Pcdhb21, Pgrmc1, Potefam3b, Pou5f2, Ranbp2-ps3, Rbm12, RP23-185B22.3,
RP23-69L20.2, RP24-152F23.1, Rpsa-ps1, Rraga, Rtp2, Rtp4, S100g, Scamp4, Scgb1c1, Scgb2a2, Scgb2b13-ps, Serpina3h, Serpinf1, Sirpd, Skic8, Slc16a9, Slc19a2, Slc2a8, Slc35a5, Slc7a6, Speer4e1, Spmip3, Srsy, Ssr2, Stk-ps1,
Tbc1d25, Tigar, Tmem219, Trp53tg5, Tuba3a, Uhmk1, Vmn1r-ps127, Vmn1r130, Vmn1r137, Vmn1r165, Vmn1r82, Vmn2r-ps51, Vmn2r41, Vmn2r45, Vmn2r76, Vmn2r85, Xpo1, Yipf7, Zfa-ps, Zfp1001, Zfp455, Zfp617, Zfp68, Zfp975, Zswim1

Down-regulated or lower (250):
1700012B07Rik 2610528J11Rik 4933430I17Rik 5830454E08Rik 6030458C11Rik 6030498E09Rik 9430069I07Rik Agr2 Aifm2 Arx Atrip B430305J03Rik BC048671 Brms1l Btbd35f15 Btbd35f6 CAAA01147332.1 Ccdc166 Ccdc170 Ccdc85c Cdc25b Cenpv Cep164 Prn Cntn5
Col11a2 Ctif Defb23 Defb36 Des Dlx4 Dpcd Drc11 Ebf4 Endou Entpd8 Eva1a Evc2 Fate1 Fbxl8 Fhip1a Fsd1 Gabrr2 Gal3st2b Galr1 Gm10232 Gm10308 Gm10731 Gm10782 GM11236
Gm11871 Gm11942 Gm12029 Gm12098 Gm12149 Gm12237 Gm12378 Gm12490 Gm12623 Gm12684 Gm13155 Gm13167 Gm13237 Gm13243 Gm13249 Gm13287 Gm13328 Gm13474 Gm13511 Gm13864 Gm14117 Gm14352 Gm14713 Gm15197 Gm16305
Gm16318 Gm16409 Gm16459 Gm17081 Gm18546 Gm18839 Gm19843 Gm20702 Gm21009 Gm21142 Gm2128 Gm21430 Gm21631 GM28048 Gm28467 Gm2871 Gm29000 Gm2956 Gm3307 Gm3696 Gm43302 Gm43382 Gm43383 Gm43442 Gm44566
Gm44911 Gm4753 Gm5116 Gm5205 Gm5371 Gm5454 Gm5455 Gm5518 Gm5526 Gm5866 Gm5929 Gm6292 Gm649 Gm6771 Gm6858 Gm7324 Gm7334 Gm7494 Gm7950 Gm8178 Gm8260 Gm8282 Gm8325 Gm8334 Gm8836
Gm9003 Gm9359 Gm9367 Gm9377 Gpihbp1 Grin2d H1f11-ps H3c4 H4c16 Helt Ifna16 Ift172 Ighv1-19 Ighv14-3 Il12rb2 Itga10 Klk13 Klk1b4 Krt31 Krt76 Krtap1-4 Krtap10-23 Krtap31-3 Krtap5-1 Krtap7-1
Lhx2 Lkaaear1 Llph-ps2 Mageb5b Mark1-ps3 Mfap2 Msantd5f7 Msx1 Nefm Nek3 Neurog2 Ngrn Nhlrc4 Nos1 Odad3 Or10g3 Or10g9b Or13d1 Or13p4 Or1e1 Or1e27 Or2ak5 Or2b2 Or4c124 Or4f52
Or51ag1 Or52n2 Or52p2 Or5c1 Or6c63-ps1 Or8g21 Or8g52 Or9s15 Pabpc1l2b Plcd3 Plk5 Pramel19 Pramel58 Prkag2 Prss43 Qtrt1 Rabep2 Rad18 Rbmyf9 Rhox2g Rhox4d Ring1 Rnase1 Rnf113a2 RP23-169M10.1
RP23-348E18.7 RP24-101G17.2 Rpl27-ps2 Rpl3-ps1 Rpl31-ps15 Rpl36-ps8 Rpl6l Rpl7a-ps8 Rpp25 Rps8-ps5 Sema5b Sema6c Sgf29 Slc6a12 Slit1 Slx Smpdl3b Sncb Srek1ip1 Sult2a6 Svs3a Tcf7 Tekt2 Tent2-ps1 Thbd
Tmem95 Tnfrsf8 Tnni3 Trappc6a Trav7d-2 Troap Tsfm Ttc4 Ubap1l Ucma Vmn1r-ps19 Vmn1r-ps83 Vmn1r104 Vmn2r-ps47 Wfdc16 Wnt10b Wnt8a Wnt8b Xkr7 Zbtb40 Zfp422-ps Zfp593os Zfp948 Zhx2 Zkscan6

Gene list: Cholinergic Accumbens Cocaine-Addicted Non-Addicted GSE130376 2
Study: GSE130376
